# GJD3

Organism: Homo sapiens
Source: Harmonizome dataset CM4AI KOLF21J CRISPRi Gene Perturbation Atlas
Set type: gene perturbation
Association: gene-gene perturbation associations by differential expression of gene A following perturbation of gene B
Measurement: gene expression by RNA-seq

gap junction protein, delta 3, 31.9kDa. This gene is a member of the large family of connexins that are required for the formation of gap junctions. Six connexin monomers form a hemichannel, or connexon, on the cell surface. This connexon can interact with a connexon from a neighboring cell, thus forming a channel linking the cytoplasm of the 2 cells. [provided by RefSeq, Jul 2008] (NCBI Entrez Gene Database, 125111)

Increased expression (203):
FPR1, TMEM176A, EPS8L3, TRIM15, PCDHB9, TMEM151A, SIRPB2, CLEC19A, C8orf48, SLC25A41, OR52A5, PTX3, HNF4A, FOXL1, HLF, FAM90A26, ENPP6, SOX1, LRRD1, NR1H4, GPR162, WT1, MTTP, ACVRL1, COL15A1,
NPIPA3, OR8S1, BMP3, JCHAIN, TBC1D3, GYS2, ACY3, KCNE2, TMEM217, FETUB, FAM86B2, SHCBP1L, MYOM3, GUCY2F, CACNG1, GNAT1, RPL3L, FBXW7, SPACA3, SPDYE6, SPATA31G1, TRPC7, RCVRN, CEACAM8, TBC1D3L,
SLC2A5, C1QTNF9B, TMPRSS6, CYLC2, OR1C1, MGAM, CLDN14, GLYATL1B, GARIN1A, SPATA46, CARMIL3, ERVW-1, HAO2, GBP3, AK5, LTB4R2, ASB9, SPATA22, ALG10B, CDSN, SLC12A3, FAM186A, DAO, OR7C1, TUBA3D,
TUBA3E, ELAVL4, IL1R1, ARHGAP15, SMTNL2, FAM228A, CNTN6, LTB, SOAT2, PIM2, COX8C, LGSN, GDF6, OR2A25, PRR29, CLEC7A, TIGD3, F11, ACO2, SH2D4B, HUS1B, IL36R, APBB1IP, ALOXE3, ZNF541,
GP5, EDN3, NGB, PALMD, RND3, GFI1B, GNA15, RSAD2, CYP8B1, MRLN, ISL2, CATIP, SLCO2B1, MAGEL2, NAT2, CITED1, ESPNL, CASQ2, CNGB1, TTC22, LIF, CYP2D6, LYPD5, PSG9, CTXN2,
SPEF1, UBALD2, COL9A2, CTSF, HOXA7, LHX2, BCL2L15, CCDC175, DYTN, SERINC4, EFCAB12, PRRX1, POU3F3, VWC2L, OR51I2, GH1, MT1A, TMEM215, BPIFC, TTC36, SLCO1C1, CCDC166, CYP2C19, BOD1L2, GPD1,
LEP, ZP2, CCDC83, CPZ, EN1, GRM6, SCGB1A1, DHRS2, ZNF679, HIGD1C, ZNF488, NLRP1, MS4A12, ASAH2, GLUD1, ALG2, BTN3A3, VEZT, CHEK1, COA8, SEMA6A, IARS2, CTSZ, COA5, PRELID3A,
KLHL35, ACADL, FOXA3, RNPEPL1, RCSD1, SLC5A10, NPIPB15, GAS7, CD96, PTPRQ, TYW1B, PCIF1, MFSD12, SFR1, GRM5, ZNF629, SECISBP2L, MAP1S, IFNAR2, RAB31, ATG13, MAPT, YBX3, TTLL5, MAT2B,
ZNF888, NKAPD1, ZNF766

Decreased expression (83):
DNAAF19 RASSF10 NFAM1 GPR26 B3GNT9 MYL7 LOC105378220 RAMP3 SLIT1 APOA1 IRX1 SPDYE2B MSANTD1 ACR NCAN DNAI7 SPATS1 AANAT KRT86 PRR14L FMO2 ARHGEF38 SCIMP STYK1 IRF9
IFIT1 ATP13A4 FRMPD3 AGBL4 ADAM10 SLA CCNI2 TAPBPL FAM209B KLF4 GNG8 LYG2 PDCL2 PTGDR ACSM3 COMMD4 SPINK5 KNSTRN HINT2 DNAH6 IRAK2 CORO1C TBC1D23 BCR MCC
MIB1 TIGD2 NDUFB9 DCHS2 STAT6 APP-DT GYPC PHKG1 ARHGEF9 H2BC4 SACK1B RBM33 NSD2 TRIM52 PLPBP ZNF749 CDC7 SPATA13 DLG5 MEAF6 RBMXL1 ITGB1BP1 RIN1 DTX4 VILL
MYLIP PITPNM3 LTN1 UGT3A2 PAXIP1 IFI30 NMNAT1 TMEM50B
